CPC008 HT29 6H-ncgc00185087-01-10.0
Homo sapiens, Enrichr library LINCS L1000 Chem Pert

Set type: genes differentially expressed after treatment with a drug or compound
Resource: https://clue.io/

Up-regulated or higher (34):
DIPK2B C5 CCL17 TAF4 SPEN BBS4 SHTN1 IL6ST TRAM2 ZNF148 BECN1 CAPG MIA2 ADSS2 GNA11 RPIA NOP14-AS1 CRHR1 ENSA DCAF11 GOLGA1 OAT MAPKBP1 BCAR3 THAP1
CSH1 ATOSB ENDOU MELK BIK HSPH1 CLU LAMP2 CEP68

Down-regulated or lower (33):
- ATXN7L1 (ataxin 7 like 1)
- LCOR (ligand dependent nuclear receptor corepressor)
- ADAM23 (ADAM metallopeptidase domain 23)
- COG7 (component of oligomeric golgi complex 7)
- CD33 (CD33 molecule)
- TCERG1 (transcription elongation regulator 1)
- ADSL (adenylosuccinate lyase)
- CEP57 (centrosomal protein 57)
- AURKA (aurora kinase A)
- ASMT (acetylserotonin O-methyltransferase)
- GUF1 (GTP binding elongation factor GUF1)
- CREM (cAMP responsive element modulator)
- ARID3B (AT-rich interaction domain 3B)
- DSN1 (DSN1 component of MIS12 kinetochore complex)
- NOS3 (nitric oxide synthase 3)
- HCG4B (HLA complex group 4B)
- EPAS1 (endothelial PAS domain protein 1)
- EFCAB11 (EF-hand calcium binding domain 11)
- ALDH3A2 (aldehyde dehydrogenase 3 family member A2)
- PCM1 (pericentriolar material 1)
- EHD1 (EH domain containing 1)
- TRIB1 (tribbles pseudokinase 1)
- CPNE6 (copine 6)
- CHIC2 (cysteine rich hydrophobic domain 2)
- ALPK3 (alpha kinase 3)
- CAMSAP2 (calmodulin regulated spectrin associated protein family member 2)
- ITFG1 (integrin alpha FG-GAP repeat containing 1)
- AKR1C1 (aldo-keto reductase family 1 member C1)
- DR1 (down-regulator of transcription 1)
- NPRL2 (NPR2 like, GATOR1 complex subunit)
- KLHL21 (kelch like family member 21)
- MTCL1 (microtubule crosslinking factor 1)
- EIF1AX (eukaryotic translation initiation factor 1A X-linked)
